Silenced gene: MCM9
Species: Homo sapiens
Database: CM4AI KOLF21J CRISPRi Gene Perturbation Atlas, Harmonizome

Up-regulated genes (338):
PPP3R2, LDHB, SPATA22, C1QTNF3, ARHGAP15, SPATS2L, MMP13, OR5H2, FAM222A, OAZ3, OR56A4, BBS12, MYO16, MUC16, OR9Q1, ARC, UPK1B, TNFRSF13B, API5, ZNF563, DISP2, ANKRD42, CFAP54, CDKN2D, TNFSF13B,
METTL18, BCL2L10, SOST, MARCHF10, DIO2, FPR3, LGSN, CRB1, EFCAB8, LITAF, SHISA7, EPO, SPTBN5, GRHL1, TMC8, LOC124906010, TMT1B, PDE6G, ZCCHC12, TMEM200B, GPAT2, APBB2, DUSP10, DCAF4L1, CD247,
TUBB1, SCNN1G, CNIH3, NT5DC4, POTEI, LRRN1, RAB36, P2RY2, MMP26, PADI1, FOSL2, ATF6B, HBEGF, TPTE, MIA, MUC5B, KIF19, C5AR1, ATP1A2, SEC11A, MMP24OS, DHFR2, PCDHB6, ZNF628, ADIPOQ,
GRIA2, ZNF256, HAPLN1, NXNL2, DNAH8, PAN2, FBXL8, PCDHGB1, TEKT3, CD7, SPMAP1, CFAP44, CIROZ, PSORS1C2, CHRM4, CUTC, NXPH3, BMX, HCN3, STRC, TOR4A, KIRREL2, SPTB, C1D, MMP10,
SLC12A1, LIX1L, GNAT2, TRDN, MYOZ1, TENT5C, METTL24, CPNE5, GLRA1, FAM151A, XK, MITF, PDE11A, FSD2, PLEKHM3, BTNL9, LRRTM2, SCN1B, OR52A1, QSOX1, TAP1, MANSC4, GCC1, ZNF319, PABPC1L,
BRDT, FLT3LG, TMEM79, CDKN3, SLC7A14, DGKQ, S100Z, EGFL8, FBXO2, PLCD1, FCRL5, CD177, C6orf52, GLRA3, SST, KHDC3L, HHIPL2, ZDHHC11B, IGF1, MCRIP1, RAC2, ZNF236, SPX, CPM, COL6A1,
CFAP90, UNG, SLC14A1, RGPD1, RPL3L, CLRN1, OCM2, CRHR1, ZNF585A, SPIN2A, FSCN2, EHD2, PUS3, SPON2, RDH12, LMO1, HJV, CAMK2B, ULBP1, IL32, B3GALT5, LIPH, KDR, ZNF442, LGALS7B,
STK35, SLCO1B3, IRAG2, PKP1, HINT3, LRRC46, HES3, NTSR1, PCDHGC3, NUDT1, NPIPB12, ERGIC3, BRME1, ECH1, CHRDL2, CLPSL2, MPZ, CRYBB3, CD8B2, TNFRSF13C, CHIT1, EEF1AKMT3, ANO4, ADRA2A, ARHGAP36,
METTL3, C1QTNF12, FAS, RPH3A, SV2B, PCDHB15, ZSCAN22, GABRG1, GPR20, MSR1, HHAT, MEDAG, TMEM220, MADCAM1, MGARP, MARCKSL1, POLR2J2, HLA-DQB1, ZNF624, C22orf23, UQCRH, H2AC21, TMPPE, C3orf49, CSF1,
PXDNL, SLCO1B1, SGPP2, HSD17B3, STX11, LYVE1, GPR137B, ERN2, PPA1, ATOSA, CEBPB, FBP1, AOX1, DRC1, IER5L, HLA-DOB, KCTD15, SHOX2, DXO, MID2, ABHD15, LTBP2, DEUP1, HRH4, BMP2,
HCFC1R1, XYLT1, CTDNEP1, TEP1, GTF2IRD2, PAGE4, UBR3, ZBTB42, SLFNL1, BTNL8, RASA4, ARHGAP39, ARHGAP31, SLC6A1, HIPK4, PSMD5, POTEJ, ALDH5A1, HTR3E, NBPF19, CTSO, LY6G5C, APOBEC3C, SCNN1B, NIBAN3,
SCCPDH, CIMIP5, HTR4, TANC2, POU3F2, OR10A6, NXPE1, PLA2G5, MUSTN1, GDPD3, CLDN5, RASD2, ABCB1, OR10G3, SHCBP1L, PSMD9, FAM186B, CACNG1, NGF, PNMA6E, FAXC, SLC35C1, GPD1L, RAB3A, YBX1,
ANO9, CRX, ATP8B4, RHOV, TEKT5, GABBR2, INHBA, ZAR1L, RD3, DMXL2, KANK4, POLR2H, C1orf216, ADAD1, CD300A, HES4, EDF1, PDE2A, NRSN1, MMRN2, TMEM235, ADAM18, AAGAB, GJA10, GREM1,
PCP4L1, CCN5, TOP6BL, WDR82, TCL1B, H2AC16, COX7B2, FIBCD1, SETD6, SIM1, DRC5, PHAF1, RHOBTB2
